Gene list: CRCGN015_MCF10A_48H:E10
Species: Homo sapiens
Database: Harmonizome dataset Carcinogenome Chemical Perturbation Carcinogenicity Signatures
Description: 4,4'-methylene-bis(2-methyl?aniline) 100.97 um perturbation at 48 h in MCF10A (Carcinogenome)
Set type: small molecule perturbation
Association: gene-small molecule perturbation associations by differential expression of gene following small molecule perturbation
Measurement: gene expression by L1000 assay

Increased expression (28):
- STIMATE (STIM activating enhancer)
- NUCB2 (nucleobindin 2)
- GARRE1 (granule associated Rac and RHOG effector 1)
- MAP2K5 (mitogen-activated protein kinase kinase 5)
- SLC25A14 (solute carrier family 25 member 14)
- TGFB3 (transforming growth factor beta 3)
- CCNA1 (cyclin A1)
- PARP16 (poly(ADP-ribose) polymerase family member 16)
- NUDT9 (nudix hydrolase 9)
- CHEK2 (checkpoint kinase 2)
- VAT1 (vesicle amine transport 1)
- PLEKHJ1 (pleckstrin homology domain containing J1)
- ENOX2 (ecto-NOX disulfide-thiol exchanger 2)
- RAB4B (RAB4B, member RAS oncogene family)
- ARFGAP3 (ARF GTPase activating protein 3)
- LRRC15 (leucine rich repeat containing 15)
- LIMK2 (LIM domain kinase 2)
- NDN (necdin, MAGE family member)
- ACOT8 (acyl-CoA thioesterase 8)
- KCTD15 (potassium channel tetramerization domain containing 15)
- SPECC1L (sperm antigen with calponin homology and coiled-coil domains 1 like)
- PRKX (protein kinase cAMP-dependent X-linked catalytic subunit)
- SARS1 (seryl-tRNA synthetase 1)
- GFPT1 (glutamine--fructose-6-phosphate transaminase 1)
- MID2 (midline 2)
- MXRA5 (matrix remodeling associated 5)
- PRELID3A (PRELI domain containing 3A)
- STEAP1B (STEAP family member 1B)

Decreased expression (25):
NPDC1, CREG1, CIAPIN1, PLS1, MAP3K14, HERC6, MLLT11, DUSP14, ANXA3, IFI44L, TESC, DCLRE1C, RUVBL1, IPO4, RUNX3, OAS3, PSMB3, TLR6, ASCC3, HSPA14, SH3GL1, HSPB8, CNOT2, CASC3, TAF7
